CPC005 A375 24H-purvalanol a-10.0
Homo sapiens, Enrichr library LINCS L1000 Chem Pert

Set type: genes differentially expressed after treatment with a drug or compound
Resource: https://clue.io/

Up-regulated or higher (96):
AAK1 ALDH1L1 ANAPC5 ANK1 APMAP APOF ARHGAP19 ARHGAP22 ASB4 ATXN1 BRD3OS BTF3P11 CAST CCND2 CDC14B CRTC3 CRY2 CYP2E1 CYP2R1 DCAF11 DNMT1 DTNA DTX2 EGFR EI24
EPHX2 GFUS GUF1 HACL2 HAVCR1 HLA-DRA HMGA2 HUNK HUS1 ICOS IER3 IFNW1 IGKC IMPDH1 INF2 INO80B ITCH ITGA2 ITGB1BP1 ITGB3 ITIH4 ITPR1 JAG2 JMJD7 KAZN
KCNQ2 KIF22 MAPRE3 MARS1 MEAK7 MOG MSX1 NEMP1 NPR2 NPRL3 NR0B1 NR0B2 NUBP2 OR10J1 OSBPL7 P2RY13 PGAM1 PGGT1B PIP PPFIBP2 PPIA PPP2R5D PRKX PRNP RBM42
RELB RTN3 SEC63 SFRP1 SHTN1 SOS2 SPICE1 TAPBPL TBC1D1 TGFB2 TMPRSS3 TPI1 YME1L1 ZNF132 ZNF783 ZNHIT2 ZNHIT3 ZWILCH ZWINT ZXDB ZXDC

Down-regulated or lower (67):
RPN1, TFDP1, FGFR2, TIMM17B, PRKACA, ARRB2, YJU2, LINC00574, DHRS2, CPNE6, EVA1B, TOR1A, DENR, IGF2R, GP2, BABAM2, AP1M2, RBM15B, DAXX, COA1, ZNF821, KIFBP, OPLAH, STAT5B, ARSL,
CNTLN, CMPK1, CD47, LYRM1, CHIC2, NALF2, EGFR, PVRIG, GRK3, RALGDS, MYL9, TLE1, UBE2J1, DFFB, DNPH1, IKBKB, EML3, CGREF1, BCR, GATA3, DHRS12, ARHGAP25, HROB, ATP5MJ, TOP2A,
ELAVL1, CPNE3, ESRRA, HCG4, CDKL5, AIMP2, CD86, FAM215A, DPY19L2P2, CHD7, ARMCX6, NIBAN1, KIF14, ASB1, ANKRD36BP2, OXCT1, CAPNS1
